Gene set: BRD-K53579868_-666_MCF7_6.0_h_10.0_um
Species: Homo sapiens
Database: Harmonizome dataset LINCS L1000 CMAP Signatures of Differentially Expressed Genes for Small Molecules
Set type: small molecule perturbation
Association: gene-small molecule associations by differential expression of gene following small molecule perturbation
Measurement: gene expression by L1000 assay

Increased expression (26):
- 1060P11.3
- ACTR2 (actin related protein 2)
- ADM (adrenomedullin)
- AKR1B10 (aldo-keto reductase family 1 member B10)
- AKR1C3 (aldo-keto reductase family 1 member C3)
- BAX (BCL2 associated X, apoptosis regulator)
- CAV2 (caveolin 2)
- CD44 (CD44 molecule (IN blood group))
- COL11A1 (collagen type XI alpha 1 chain)
- COL9A3 (collagen type IX alpha 3 chain)
- FCGBP (Fc gamma binding protein)
- GCLM (glutamate-cysteine ligase modifier subunit)
- GPX2 (glutathione peroxidase 2)
- HMOX1 (heme oxygenase 1)
- KCNJ16 (potassium inwardly rectifying channel subfamily J member 16)
- KCNK1 (potassium two pore domain channel subfamily K member 1)
- MET (MET proto-oncogene, receptor tyrosine kinase)
- MT1F (metallothionein 1F)
- NEBL (nebulette)
- PDE4B (phosphodiesterase 4B)
- PLPP3 (phospholipid phosphatase 3)
- PPP1R3C (protein phosphatase 1 regulatory subunit 3C)
- RAB4A (RAB4A, member RAS oncogene family)
- RGCC (regulator of cell cycle)
- TGFA (transforming growth factor alpha)
- TXNRD1 (thioredoxin reductase 1)

Decreased expression (28):
- A2M (alpha-2-macroglobulin)
- AKR7A2 (aldo-keto reductase family 7 member A2)
- ALDH1A2 (aldehyde dehydrogenase 1 family member A2)
- ASRGL1 (asparaginase and isoaspartyl peptidase 1)
- BANK1 (B cell scaffold protein with ankyrin repeats 1)
- CHI3L1 (chitinase 3 like 1)
- CPM (carboxypeptidase M)
- CTSH (cathepsin H)
- DDX21 (DExD-box helicase 21)
- DDX3Y (DEAD-box helicase 3 Y-linked)
- EVL (Enah/Vasp-like)
- GUSBP3 (GUSB pseudogene 3)
- HPGD (15-hydroxyprostaglandin dehydrogenase)
- IFI44L (interferon induced protein 44 like)
- LOC100272216
- MEIS1 (Meis homeobox 1)
- N4BP2L2 (NEDD4 binding protein 2 like 2)
- NPY (neuropeptide Y)
- PEG3 (paternally expressed 3)
- PLAT (plasminogen activator, tissue type)
- RBP1 (retinol binding protein 1)
- RGL1 (ral guanine nucleotide dissociation stimulator like 1)
- SELENOP (selenoprotein P)
- SERPINE1 (serpin family E member 1)
- TACSTD2 (tumor associated calcium signal transducer 2)
- TIMP3 (TIMP metallopeptidase inhibitor 3)
- TRAC (T cell receptor alpha constant)
- TSPAN31 (tetraspanin 31)
